# Kdm4 Inhibition Targets Breast GSE95293 1

Organism: Homo sapiens
Source: Enrichr library RNAseq Automatic GEO Signatures Human
Set type: genes differentially expressed between conditions of a GEO RNA-seq study

Up-regulated or higher (250):
PPT1, HLTF, FAM8A1, CREM, APPBP2, ZMYND12, RP2, FAM222A, ZBED8, IDH2, RALB, BBS4, DSN1, ELOVL4, GBP3, C1orf56, PTX3, IL11, HPS5, PADI1, ADCK2, IFT70B, FAM187A, PEX19, CCPG1,
SLC35G1, ITGAV, ACSS2, PLEKHO2, RWDD2A, MISP, IFI35, CEMIP2, CTSO, TAP1, ZNF204P, SMPD1, CTSV, ASF1B, SLC44A4, CASP10, KRT16, IL10RB, SDSL, ALDOC, MICB, TRIM69, TXNIP, SLC31A1, FAM111B,
MR1, ZNF488, PRSS22, PXMP4, BLTP3B, MICA, SLFN11, MYBL1, HSPA2, SH2D2A, DBR1, RMI1, SLC30A6, UBR7, NRIP3, B3GNT3, SACK1A, OSGIN1, HYCC1, CCNE2, SLC10A3, PLIN2, CTD-2200P10.1, ALAS1, TICAM2,
LRG1, RAD51, CABLES2, IL6R, FGFBP1, NEU1, SERPINE1, DRC10, RRAD, GBP1, ARRDC3, NINJ1, RNF34, CDKN1A, EHHADH, TNFRSF9, STC1, MAGEH1, KCTD18, CPM, LGMN, RFC2, LYPD3, MORC4, AMDHD1,
B3GLCT, LAMC2, ATF3, TNFAIP6, TDRD7, IL6ST, PIK3IP1, EXO5, C1GALT1C1L, POLR3GL, FITM2, TUFT1, HSPA1L, TP53INP1, PARS2, RECQL, KDELR3, PARP9, PREPL, TMPOP2, APOL2, ZNF396, WNT10A, APOBEC3B, BLOC1S5,
TOR3A, SGK3, B3GNT9, ARNT2, DPY19L1, DTL, ACOX1, G0S2, NGEF, ULBP2, TUBB2A, PWWP3B, SPTY2D1, RAB27A, DNAJB5, CRY1, KANK2, RPLP1P6, CXCL5, KIF3C, TUBA4A, RMI2, RGS2, BTK, RBBP9,
TOR2A, BRCC3, PITHD1, RIBC1, FLOT1, TMX4, ASH2L, MAGED1, AK7, GCH1, KLHL12, ERO1B, RHCE, C1S, TEX14, ACADM, FEN1, OLR1, HIBCH, ACOT1, COQ5, RP11-325P15.2, GPRIN1, RADX, CASP7,
HSD17B8, GPX3, ZBTB41, TCF19, LCA5L, PGLYRP4, LRRC8C, CFB, AL135787.1, NCOA4, MYORG, CEP19, LACTB, KLHL27, AC004980.9, CAT, LANCL1, TXNRD1, PNPLA8, CPEB4, CABYR, TENT5C, MED20, CRISPLD2, CD68,
UGT1A6, NUCB2, RP4-800M22.1, KATNAL1, CCDC134, DNAJB4, TMEM38A, SENP8, CLU, RBM12, ARMCX1, HS1BP3, UPK2, ZNF525, ENPP4, BIRC3, RHCG, CD83, FGD6, SOD2, CPT2, SLC25A4, B3GALT4, IFT70A, RIOK2,
MMUT, TCEAL3, RRM1, CTF1, EPHX1, ESCO2, WDCP, TTI2, SP110, TST, TINF2, AMACR, ATP6V1A, TMC8, RDM1, CASP3, TP53INP2, KITLG, PLPP3, RHOB, TMEM242, RDH5, ACAA2, PCTP, EXO1

Down-regulated or lower (250):
AC009950.1, AC093616.4, ACBD6, AGAP4, AGAP6, AJM1, AL589743.1, AMIGO2, ANAPC10, ANKRD11, ANKRD13D, ANKRD18A, ANKZF1, AP5Z1, AR, ARFGAP1, ARFRP1, ARHGAP39, ARHGEF16, ARHGEF4, ART3, ARVCF, ASB2, ATAD3B, ATF4,
AXIN1, B4GALNT3, BOK, BRD9, BRF1, C19orf48P, C1D, C1orf159, CALML3, CAMKK1, CAPN15, CARD10, CBS, CCDC57, CCDC78, CCDC9B, CCNB1IP1, CDK10, CDK3, CDK5RAP3, CDKN3, CIRBP, CLASRP, CLEC2B, COL11A2,
COL27A1, COMMD10, CROCC, CRYBB2P1, CSKMT, CTIF, CXCL1, CXCL11, CXCL8, DCAF4, DDX11, DDX39B, DDX51, DGCR8, DIS3L2, DNAH11, DNAJB12, DVL1, E4F1, EGFR, EGR1, EIF4A2, EME2, EPB41L4A, EPPK1,
F3, FAM20C, FBXO41, FHOD3, FST, GABBR1, GIGYF1, GLI4, GNB1L, GOLGA2P7, GPCPD1, GRAMD4, H2AC25, H2AC6, H2BC11, HAGHL, HAS3, HDAC10, HEMK1, HES2, HIP1R, HMGA2, HNRNPDL, HNRNPH1, HR,
HS6ST2, HTRA1, HYI, ID1, IER3, IL4R, ING3, ITFG2, ITGAE, JAG2, KAZN, KCTD15, KDM4B, KIF18B, KLHDC4, KLHL17, LAT, LINGO2, LRP8, LTBP4, LY6G5B, LZTR1, MAD1L1, MAGOHB, MAMDC4,
MAPK8IP3, MDN1, MID1IP1, MPP3, MRRF, MSH5-SAPCD1, MT-ATP6, MT-ATP8, MT-CO3, MT-CYB, MT-ND1, MT-ND2, MT-ND3, MT-ND4, MT-ND6, MTA1, MTATP6P1, MTND1P23, MTRNR2L1, MTRNR2L11, MTRNR2L6, MUM1, MYC, NACC2, NBEAP3,
NBPF14, NBPF19, NHS, NOTCH1, NPAS2, NPDC1, NPIPA1, NPIPB11, NPIPB3, NPIPB5, NRIP2, NSMCE4A, OBSCN, PCF11, PGGHG, PHLDA1, PI4KAP1, PIEZO1, PIF1, PIGQ, PILRB, PITPNM2, PKD1, PKD1P6, PLCH2,
PLEKHG5, PLXNA1, PLXNB1, PPARGC1B, PPP1R10, PPP2R3B, PRPF38B, PRR5, PTHLH, R3HDM2, RAB40C, RABGGTB, RAI1, RALGDS, RAPGEFL1, RHPN1, RIMS2, RP11-22B23.1, RP11-231C14.4, RP11-274B21.2, RP11-274B21.3, RPL22L1, RPUSD1, RRP7BP, RUNX3,
RXRA, S100A3, SAPCD2, SELENOO, SGSM2, SKI, SLC19A1, SLC29A2, SLC4A11, SMG1P7, SNAPC4, SREBF1, SRSF1, SRSF2, STAG3L3, STAG3L5P, STK11, SULT1A3, SUN2, TAF1D, TCF25, TEDC1, TEN1-CDK3, TFRC, THBS1,
THSD4, TIGD5, TMBIM4, TMEM259, TNFRSF25, TRIM66, TYMP, UBALD1, UBOX5, VAC14, VAV2, WASH6P, WDR19, WDR90, WWC3, XXBAC-BCX105D18.9, XXYLT1, ZACN, ZBTB12, ZDHHC8, ZFTRAF1, ZNF276, ZNF316, ZNF692, ZNF783

Study: GSE95293
